# ZFYVE21

Organism: Homo sapiens
Source: Harmonizome dataset CM4AI KOLF21J CRISPRi Gene Perturbation Atlas
Set type: gene perturbation
Association: gene-gene perturbation associations by differential expression of gene A following perturbation of gene B
Measurement: gene expression by RNA-seq

zinc finger, FYVE domain containing 21.  (NCBI Entrez Gene Database, 79038)

Increased expression (227):
ATP5MGL, FOXD1, CARD9, MUC5B, PTPN22, C1orf146, CAMK2A, PITX3, CD226, ICAM4, CYP2E1, HSPB6, LOX, RERG, DNAAF19, TDRD9, SHOX2, STAB1, HSPB2, PLEKHG7, IL18R1, ADGRE1, CD163, S100A1, CRB1,
BTK, USP26, CABP4, SLC5A1, SERPINA11, FGD1, SLC26A4, SLC26A1, FAM167A, WDR87, SSTR1, KRT24, TNFSF18, PBOV1, SPINT3, TNIP3, REN, GNAT3, RDH10, MS4A14, FABP12, TUBB1, LILRB3, TNFSF15, PDZD9,
EPB42, GJB4, DCDC1, TKTL2, UCP1, MTTP, CSTL1, S100A3, CIMIP2A, FFAR1, RHCG, FRG2C, SRGN, CEACAM8, RSPH4A, TMPRSS3, BDKRB1, TSPAN8, ROPN1B, ROPN1L, EIF2S3B, XNDC1N, CFAP97D2, GNG5B, H3-7,
CIBAR2, CCDC9B, H1-6, SQOR, PHF24, MS4A5, PNPLA1, C9, CLIP4, FAM90A11, RLBP1, TAS2R9, GJA3, HLX, SELPLG, TXLNB, SLC6A2, SCN10A, GOLGA6L4, OLAH, PGLYRP4, S100G, FOXI2, OR2L2, DMBX1,
NR1I3, PTP4A1, CBLN3, CD79A, CARD18, ISL2, CHIT1, CST7, EXTL1, EDN1, MR1, FGR, NPPA, SLC40A1, ANKRD55, NT5DC4, PRSS54, DMTN, BATF2, SUN3, ACKR2, POTEF, WFDC10A, EFCAB3, MOG,
COL6A5, HCLS1, PPP1R14D, PCDHGA2, DRD2, C22orf42, CYP26B1, IRGM, PSKH2, LAIR1, ADAM2, GOLGA6A, INHA, IL21R, ZCCHC12, PRSS2, KLHL1, DQX1, LAMP3, ZBED6, NKX6-1, OR13G1, SERPINB3, ESPNL, LOC102724877,
SLC10A5, IL25, GPRC6A, LAMB3, WNT10B, ZNF831, CORO6, STRC, GOLGA8J, DIO3, OR52N4, BTBD16, PRAP1, CTRB1, ANGPTL6, SDS, HS3ST6, MS4A12, SYNGR4, PITX1, GDPD3, PARP15, RBP4, NRSN1, LTO1,
EFNB2, PYROXD1, BTBD8, LRIG2, NPW, CCDC85B, SLX1A, BZW1, HSD17B13, FGF23, FAM110A, CEBPZ, FDXR, KLK6, RPL41, PLEKHM2, GFPT2, CLDN5, BEND5, RPL23, STAU1, HSPE1, ANAPC13, DCTD, NDUFA10,
ATG4D, GPX1, DMD, ZIC5, ZFYVE27, A1BG, ZNF568, SDC3, TEX9, IKZF2, TUBB, RNASEH2B, HMGA1, PRADC1, PPP1R1C, ZNF429, CREB5, ATP1A3, ELAVL1, PALM2AKAP2, KRT19, LIMCH1, MCOLN3, USP48, IQCC,
KCTD1, AGPAT4

Decreased expression (84):
ELMOD1, MYT1, SLC16A13, RASSF5, CFAP43, AQP4, KPNA4, ZBBX, CBFA2T3, RBKS, FRRS1, ZEB1, SBK2, PCSK1, C14orf119, SLC45A1, LRRC3, SSBP2, CLCN2, SERF1B, ODAD1, CDC45, ABCC2, NFAM1, SOST,
TRIM73, SERTM1, EGFL6, PTH2, ANXA9, ZNF750, CTSF, POM121L2, OSTN, TMEM225B, AMBP, ANKRD42-DT, FATE1, FAM153A, ITLN2, P2RY8, VGF, B3GALT6, HAVCR2, ZNF641, SLC22A31, SLC25A20, SNAP91, OVOL1, PLEKHG5,
RAVER1, LOC730098, ZZZ3, XRCC3, STAT2, ANTKMT, EHBP1, GRIPAP1, NUP153, RHNO1, NGFR, FCHO2, ABTB2, PRKAG2, PRDM5, PF4, OPLAH, ZNF775, NOP16, MAP1LC3A, TNPO2, SLC44A4, PLEKHN1, AGL, SERINC2,
MAT1A, SPAG16, PTPN4, SLC19A3, WDR48, ZNF268, IDNK, DLD, CORO2A
